# Twist1 OE mouse GSE50002 sample 1075

Organism: Mus musculus
Source: Enrichr library Gene Perturbations from GEO
Set type: genes differentially expressed after knockdown, knockout, mutation or overexpression of the named gene
Resource: http://www.ncbi.nlm.nih.gov/geo/

Up-regulated or higher (407):
5430411C19Rik, AB010352, Abcd1, Abhd18, Abhd4, Acad12, Acot2, Acp6, Adamts9, Adgrf5, Adhfe1, Agtr1a, Akap7, Akr1c18, Aldh2, Anp32-ps, Ap5m1, Apobec1, Apobec3, Apof, Apol9b, Aqp11, Arfgap3, Arhgap18, Arhgap29,
Arhgef12, Arl10, Asb7, Asl, Atf3, Atg4c, Atp6ap2, B330016D10Rik, B4galt3, Bbs4, BC005685, BC031361, Bet1, Bhlha15, Bnip3, Bnip3l, Btg2, C1rb, C730037M02Rik, Calcoco1, Capn5, Card6, Casp12, Castor2, Catsperd,
Cavin2, Ccdc18, Ccn1, Ccng2, Ccpg1, Cd109, Cd52, Cdc14b, Cdc40, Cdc42ep5, Cdkn1a, Cfap69, Chd6, Chrdl2, Ciart, Cldn10, Cldn9, Clip3, Clybl, Cmbl, Cox20, Cpap, Cpne3, Crebrf, Cripto,
Crot, Cth, Ctns, Ctso, Ctxn1, Cyp2b10, Cyp39a1, Dapp1, Dcaf5, Ddit4, Ddr2, Dennd5a, Depp1, Dgka, Dhrs7, Dhx40, Dnaaf9, Dnajc22, Dnal1, Dop1b, Dusp1, Dusp6, Dync2i1, Dync2li1, Dyrk1b,
Eda2r, Egr1, Egr2, Lbp, Eid1, Eid3, Eif2ak2, Elmo1, Eola1, Epn3, Erbb3, Ero1a, Ero1b, Etl4, Fah, Fam117b, Fam13a, Fam171b, Fbxl20, Ffar4, Fgb, Fkbpl, Fmo3, Fn3krp, Folh1,
Foxn3, Foxo1, Gab1, Gadd45a, Galm, Gata3os, Gbp2, Gbp7, Gch1, Gdpd1, Gdpd3, Ghr, Gm12888, Gm13375, Gm15085, Gm44502, Gm7444, Golph3l, Gpnmb, Gpr75, Gpt2, Gsap, Gstm5, Gstm7, Gzf1,
H1f0, H2bc4, H3c15, Hibch, Hif3a, Hint3, Hoxb13, Hyls1, Ifi203, Ifi27, Ifi27l2a, Ifi44, Ifit2, Ifit3, Ifit3b, Ifitm3, Ift56, Ift74, Ift80, Il1rl1, Inpp1, Irgm2, Itm2b, Jarid2, Jup,
Kcne3, Kcnip3, Kdm5b, Kdm7a, Khk, Kif3a, Kitl, Klf15, Klhl24, Kmt2e, Lactb2, Lbh, Lcn2, Lgals3bp, Lgr4, Lipa, Lpin1, Lrig2, Lrrc61, Lysmd3, Maf1, Maff, Map2, Map3k1, Mapre2,
Mblac2, Mbtd1, Mettl28, Mex3a, Mfsd6, Mir186, Mir192, Mir19a, Mir26a-2, Mir297b, Mir467b, Mir467d, Mir669a-2, Mir669c, Mme, Mok, Mr1, Myo6, Nadk2, Napb, Napepld, Nbr1, Ndrg2, Nectin2, Nedd9,
Nek1, Nqo2, Tec, Nt5e, Nucb2, Oas1a, Oas1b, Oas1c, Oas2, Oasl2, Odf2l, Or2y7, Or4k50, Orai3, Ovgp1, Parp14, Pate14, Pcmtd2, Pcx, Pdcd4, Pde4a, Pdgfra, Pdk1, Pdk2, Pdk3,
Pfkp, Phf11c, Phf21a, Pias1, Pias3, Pitpnc1, Pjvk, Pkp2, Pla2g6, Plag1, Plcd1, Plekha5, Plin3, Plod2, Pof1b, Prkaa2, Prkar2b, Prkra, Prmt2ip, Prokr1, Prom2, Proser3, Prss8, Prxl2c, Ptgr1,
Ptgs1, Ptpn13, Pwwp3b, Qtman, Rab2b, Rab39b, Rab3il1, Rab6b, Rabgap1l, Rasd1, Rb1, Rbl2, Rbm43, Rbpms, Reep6, Rfesd, Rgs11, Rhob, Rhox5, Rigi, Rassf4, Rnd3, Rnf125, Rnf5, Rora,
Rorc, Rps19, Rps6ka2, Rps6ka5, Rsbn1, Rtp4, Samd9l, Sccpdh, Sec14l4, Selenbp1, Selenbp2, Serinc5, Sesn3, Sfmbt2, Sft2d2, Sfxn4, Sgcb, Sgtb, Slc17a5, Slc1a4, Slc27a1, Slc6a9, Slc7a7, Smarca2, Snora19,
Snora28, Snora2b, Snora34, Snord34, Snord35a, Snord38a, Snord47, Snord53, Snord58b, Snord68, Snord87, Snx1, Sorbs3, Sp100, Sp140, Sp140l2, Spdyaos, Spink8, Spty2d1, Sqor, Srr, Stambp, Stom, Tbc1d8b, Tcim,
Tcp11l2, Tcp11x2, Tent5d, Tgfb3, Thap2, Tle4, Tlr3, Tlr4, Tmem170b, Tmem67, Tmem71, Tnfaip6, Tnfsf10, Trib1, Trim14, Trim23, Trp53inp1, Tspan1, Tspyl2, Tubb2b, Tut4, Txndc16, Ulk2, Usp11, Usp18,
Usp2, Vat1, Vegfa, Vegfb, Vmn1r178, Vwa5a, Xbp1, Xpa, Ypel2, Ypel3, Ypel5, Zbtb8b, Zc3h6, Zcchc24, Zfp1006, Zfp169, Zfp229, Zfp260, Zfp395, Zfp397, Zfp608, Zfp677, Zfp758, Zfp825, Zfp9,
Zfp935, Zfp937, Zfp942, Zfp983, Zfyve1, Zfyve9, Zmym2

Down-regulated or lower (193):
Tmem171, Ube3d, Padi2, H1f1, Grwd1, Ptgs2, Sdc1, Snord3a, Tom1, Cnn2, H2-M9, Stat1, Steap4, Exosc2, Gcnt3, Abca1, Cldn1, Rcc1, Cxcl5, Adam8, Fbln2, Wdr4, Snora33, Fez2, Gnb4,
Ccnd1, Nfkbiz, Serpine1, Krt13, Get1, Tcf19, Asb17, BC027231, Spns2, Rasa3, Kalrn, Cdsn, Trip13, Padi1, Nubp1, Serping1, 2610034B04Rik, Smarcd3, Mageb4, Vdr, Nfkbid, Cbr2, Ppbp, Sulf2, Itga2,
Kcnn4, Scgb1a1, Smad7, Rflnb, Gpd1, Plac8, Hmgcs1, Aldh1a3, Pim1, Bcl3, Il33, Krt14, Emp1, Ccdc124, Edn1, Endod1, Nfkbia, Npy, Npnt, Kirrel1, Dok1, Myo1c, Snora31, Anxa8, Efnb2,
Sell, Klf10, Hoxc8, Havcr2, Rrp12, Cnga1, Hoxc4, Postn, Dpep1, Mir23a, Cltb, Mrps26, Tcl1b2, Cftr, Chst1, Olfml3, Irf1, Acta1, Cdcp2, Sbsn, Loxl3, Gm773, Krt6a, Krr1, Tmem40,
Ecm1, Coq3, Cpn1, Tnfrsf23, Ccne1, P4ha3, S100a16, Igsf11, Cxcl2, Bop1, Or6c8, Otud6b, Gja1, Mcc, Fxyd5, Mustn1, Tmsb4x, Chst11, Padi3, Adgra1, Lamb3, Tnfaip3, Sh2b2, Tex19.2, Cdcp3,
Ltv1, Itga5, Ngf, Kifc3, Lgr6, Krt19, Mab21l4, Apcdd1, Arf2, Lhpp, Cyp1b1, Cck, Slc25a10, Krt17, Rnaseh2a, Krt15, Msmo1, Fosb, Slc35e1, Cmtr1, Pls3, Crtap, Elmod1, Trim44, Msln,
Krt23, Ggct, Map2k3, Lfng, Dhrs9, Sparc, Ndufaf4, Emp3, Ank, Mrpl36, Clcf1, Mindy3, Nubp2, Sardh, Nipal1, AF366264, Gml, Syt13, Tspan4, Aif1l, Slurp1, Dhrs7b, Tnnt2, Elfn1, Zfp469,
Or2t43, Cxcl1, Mir27a, Angptl2, Donson, AA986860, Flnb, Adam22, Ctnnbl1, Adgrf4, Mgp, Timp1, Tgm2, Pfkfb2, 4930486L24Rik, Trmt61a, Sdc3, Slc20a1

Study: GSE50002
